Gene set: Top 20 Fetal Quiescent Newly Born Neuron-Enriched Genes PMID26060301
Species: Mus musculus
Database: Enrichr library HDSigDB Mouse 2021
Study: PMID:26060301
Set type: gene signatures collected for Huntington's disease research
Resource: https://www.hdinhd.org/

Genes (20):
- Aurkb (aurora kinase B)
- Birc5 (baculoviral IAP repeat-containing 5)
- Brip1 (BRCA1 interacting protein C-terminal helicase 1)
- Cdk1 (cyclin dependent kinase 1)
- Cenpf (centromere protein F)
- Cenpu (centromere protein U)
- Clspn (claspin)
- Eomes (eomesodermin)
- Kif23 (kinesin family member 23)
- Knl1 (kinetochore scaffold 1)
- Mki67 (antigen identified by monoclonal antibody Ki 67)
- Nusap1 (nucleolar and spindle associated protein 1)
- Pbk (PDZ binding kinase)
- Pclaf (PCNA clamp associated factor)
- Rrm2 (ribonucleotide reductase M2)
- Tfap2c (transcription factor AP-2, gamma)
- Tnc (tenascin C)
- Top2a (topoisomerase (DNA) II alpha)
- Ube2c (ubiquitin-conjugating enzyme E2C)
- Uhrf1 (ubiquitin-like, containing PHD and RING finger domains, 1)
